Organism: Homo sapiens
Source: Enrichr library Gene Perturbations from GEO
Set type: genes differentially expressed after knockdown, knockout, mutation or overexpression of the named gene
Resource: http://www.ncbi.nlm.nih.gov/geo/

Up-regulated or higher (287):
CHST15, CCDC3, GALNT12, TNFRSF10C, SEPTIN6, HOXB2, SH3BGR, GLCE, HHIP-AS1, LRRC3B, RAMP1, EFCC1, SAR1A, HERC2P9, TAFA1, PPP1R16A, MMD, PMEPA1, FBXO4, PDE2A, GREB1, RND2, UBE2T, PDGFRA, EVA1C,
ISLR2, ADAMTSL3, SSTR1, KCNH2, CHCHD10, ANGPTL2, LOC100287411, SEL1L3, GPSM1, KCNE4, LOC100049716, RGS22, BICDL1, ABCC4, PTGIS, RGS1, LOC101928307, NIPAL2, EEF1AKMT1, TNFRSF19, MAMDC2, NPEPPS, CEP41, LRFN5, GCNT2,
SFRP1, CILP, PDE9A, DDB2, SCUBE2, EFNB2, SLC4A4, NCAM1, RBM24, ADGRE5, PRKAG2, ADA2, DNASE1L3, CPT1A, CH25H, HCG11, DMTN, PRTFDC1, PPP2R1B, PDLIM4, ISL2, KSR1, IGDCC4, CMIP, FOLH1,
LOC653602, IGFBP5, TMEM97, GSTM5, NF1, ITPKB, DMD, NCALD, IBA57, JAK3, RAB6B, ALDH1A3, TMEM176A, DPP10-AS1, MMP1, HIC1, RBP1, FAM50B, F2R, RSPH9, PROM1, RAB40C, TSPAN13, SPATA18, ORAI1,
FAM163A, FGFR4, KERA, ADAM28, SOCS2, SMOC2, RARB, DNAJC15, KLHL29, PLBD1, HOXC6, DNAJA4, GPR158, SQOR, SLC25A20, OBSCN, SERP2, MRGPRF, DEFB124, CDON, GDF10, POMZP3, ST3GAL1, MRAS, PART1,
BATF2, SIX2, KCNQ4, BEND7, PCDH20, SPON1, AP3M2, DANCR, P2RY14, DRC11, RIOX2, MPV17L2, DPT, NPIPA1, SCG5, ADGRD1, SPATC1L, HS6ST2, LINC00400, AGT, GSTO2, NKX3-2, CACNA1H, CLMP, CHST3,
NRTN, LHFPL6, TMEM35A, SLC38A3, LOC285074, CTNND2, KCNK3, LY6H, RIDA, NPFFR2, LDLR, NFKBIZ, NT5E, PDE1B, LOC284112, RARRES2, PCSK6, COBL, PRIMA1, FDXACB1, LGALS8, TGFBI, LINC02381, FSTL5, KCNA5,
MYL9, GLYR1, SRPX2, RASL11B, TMEM176B, SSH3, PSD, TSPYL5, THY1, ABCA12, MAML3, SLC2A10, CHCHD5, CIB2, PKNOX2, AFF3, DPP10, CSGALNACT1, ABCB1, CRISPLD2, ARHGAP18, KCNN3, NTRK2, PRR16, XYLT2,
EDN3, DOK6, HSD17B8, REM1, WNT9A, BAIAP2, PIWIL4, CYP39A1, PCDHGC3, ARL9, LACC1, DHRS12, GPM6A, RANGRF, PCDHB4, DKK4, PSAT1, OTULINL, NNMT, IFITM1, CHRNA3, TP53BP2, TRIM6, KLHL27, LINC01002,
NES, SPON2, ISYNA1, C8orf88, PXDC1, PTPRE, F2RL2, IMPACT, SIPA1L2, PKD1P1, ACKR3, ARHGEF3, BMP5, MTG2, ZFHX4-AS1, S100A13, SLC60A1, GSAP, PENK, PCDHB15, RAB38, SHISAL1, ECHDC2, FEZ1, AMT,
HAAO, HLA-DRB3, DNPH1, CFAP263, SELENBP1, CTSLP8, CIB4, NPEPL1, ALG9, PDE4C, SMCO3, GJD3, CDK5R1, COL27A1, CALY, SLC46A3, SH3D19, CFAP300, PARVA, COL13A1, AHNAK2, LEFTY2, SNHG8, PLAT, ANO1,
CTSL, LRATD1, SIGIRR, BHMT2, ADCY5, TTC12, PHLDA3, SLCO2A1, GPR20, SOCS2-AS1, NLRC5, CLYBL

Down-regulated or lower (313):
ACVRL1 ADAMTS5 ADAP2 ADCY2 ADCYAP1R1 AHNAK AK4 ALCAM ALOX5AP AMFR AMIGO2 AMPH ANGPT1 ANXA1 AR ARL4A ASTN1 BCAT1 BHLHE40 BLNK BMP2 BNIP3 C12orf75 C1QTNF5 C1QTNF7
C3 C3AR1 CACNA2D1 CACNB2 CADM1 CAPG CCDC68 CCL15-CCL14 CCL8 CCND1 CCR1 CD163 CD36 CD58 CD84 CDK6 CDKN2A CDKN2B CEBPA CENPW CFI CHL1 CHODL CLEC14A CLIC6
CNTN1 COL14A1 COL1A1 COL4A6 COL6A3 COLEC12 CRMP1 CSRNP3 CTHRC1 CTSZ CXCR4 CYAT1 CYBB CYP4X1 CYTIP DIPK1B DKK3 DLGAP1 DLK1 DOCK2 DOCK4 DPYSL3 DSC2 DSG2 EDNRA
EDNRB ELAPOR2 EMB ENO2 EPB41 EPB41L3 EPDR1 ERAP2 F13A1 F3 FABP4 FAM107B FAM13C FAM171A1 FAM171B FAM174B FBLN5 FCGR1BP FCGR2A FCGR2C FCGR3A FERMT1 FGD4 FGF13 FLJ30901
FN1 FNBP1L FNDC5 FOLR2 FSCN1 FST FZD8 GALNT17 GAS1 GATA6 GATM GGH GGTA1P GLRB GNAI1 GNG11 GPC4 GPD2 GPM6B GPR34 GPR37 GREM1 GSTT1 GULP1 GUSBP11
H1-2 H2AC6 HAVCR2 HEPH HLA-DRB4 HMOX1 HOPX HSD11B1 HSPB8 HSPG2 ID4 IGFBP2 IGFBP6 IGHA1 IGHA2 IGHM IGHV4-31 IGK IGKC IGKV1-5 IGKV1OR2-108 IGKV4-1 IGL IGLC7 IGLL3P
IGLV1-36 IGLV1-44 IGLV2-11 IGLV2-23 INHBA ITGA2 ITGAM ITM2A JCHAIN JUN KALRN KIAA1217 KIF5C KLHL13 LAMB1 LGI2 LOC100505584 LOC100510495 LOC389831 LOC643733 LOC652493 LPAR1 LPCAT1 LRRC17 LRRN1
LTBP2 LYVE1 LYZ MAFB MAN2A1 MARCKS MARCKSL1 MECOM METRNL MFSD6 MLIP MORC4 MS4A4A MS4A7 MSRB3 MT1E MT1F MT1H MT1HL1 MT1X MT2A MXRA5 MYO1B NANOS1 NDNF
NID2 NINJ1 NLGN1 NPAS3 NPDC1 NPNT NR1D2 NRCAM NTN4 NUDT11 OGN PCDH12 PCDH9 PCDHA2 PCDHB16 PCDHB2 PCDHB5 PDGFC PDGFD PDGFRB PDK1 PDP1 PDPN PEAR1 PECAM1
PGM2L1 PGR PIK3AP1 PKIA PLAG1 PLCB4 PLCXD3 PLOD2 PLTP PLXNC1 PMP22 PNMA2 POSTN PRAG1 PRKCB PRRG4 PRRX1 PTN RAB27B RAI14 RAI2 RALGPS2 RAPGEF5 RASIP1 RGMA
RGS5 RNASE1 RND3 RNF150 ROBO1 RRAGD RTN1 S100A10 S100A16 S1PR3 SAMSN1 SCD SCHIP1 SCUBE3 SDK1 SEMA6D SERPINA1 SERPINE2 SFRP2 SH3BP4 SHISA2 SLC16A1 SLC16A3 SLC44A5 SLFN11
SNCAIP SOCS3 SOD3 SPESP1 SPP1 SRPX ST8SIA4 STAB1 STEAP3 SWAP70 SYNJ2 SYT1 TBC1D4 TCEAL7 TENT5A TGIF1 THBS4 THSD7A TK1 TLR1 TLR4 TMEM140 TMEM163 TMTC1 TNFRSF1B
TNFSF13B TRD TRDV3 TSHZ3 TSPAN33 TWIST1 TYRP1 USP53 VLDLR VSIG4 WNT5A ZDHHC2 ZFPM2

Gene list: PDGFRA activemutant human GSE17743 sample 1891
Study: GSE17743
